Organism: Homo sapiens
Source: Harmonizome dataset LINCS L1000 CMAP CRISPR Knockout Consensus Signatures
Set type: gene perturbation
Association: gene-gene associations by differential expression of gene A following perturbation of gene B
Measurement: gene expression by L1000 assay

Increased expression (250):
SNAP25 PRR7 FABP7 DIPK1A EMX2 CALML5 CLCA1 MEN1 SST PCSK1 CHGB UGT2B17 PRUNE2 PADI2 DEFA5 LGR5 CEP15 CLC S100P CXCL5 PCNA TYRP1 CA2 MARCKSL1 EEF1A2
NFASC SLC26A3 KRT20 PIP5K1B SCGB2A2 CEACAM5 TCN1 ALCAM CNR1 NSG1 ADI1 THBS1 FCGBP PCSK1N PUF60 MFAP5 OLFM4 STMN2 WT1 FAM171A1 PRG2 LTF SCG5 RUBCNL DEFA6
APLP1 SCGB1D2 SPON1 MSX1 DGKZ CHEK1 INSM1 RET LAMP5 NIP7 GPM6A TMEM158 TAC1 ANXA6 MAP7 AQP4 REG3A CEMIP GCG FGFR1 S100B HSPA2 CLDN8 PIN1 ACYP2
SV2C GRIA2 BEX1 CEACAM8 SI TTYH1 METRN RAB32 CYTL1 NTS MS4A3 FAR2 RGS10 MGAM PLEKHB1 PLP1 DHCR7 DEFA4 GFAP SPA17 BIRC5 RYR3 SPINK4 CASP10 BTBD3
TNFRSF17 CAMK2B SLC5A6 ASCL1 IGFBP2 AKR7A2 PRTN3 CCNB1 H2AX MYL1 SDHAF3 SCGB2A1 ACTN1 QDPR PMP22 CLIC5 SHCBP1 CAPN3 NQO1 QPCT LAPTM4B SKIC8 SATB2 ADAMDEC1 SUB1
CARTPT FABP1 PLAT PEG3 ACSBG1 MAB21L2 RAMP1 CHP2 REV3L MARCKS MUC2 SLC39A8 BCL2A1 KLK6 ATP10B SYT1 ACE2 HOMER3 PLGRKT CXCL14 HEPH MB RPS5 MT3 MAD2L1
LDB3 POPDC3 SLC12A5 DNAJC12 PKP2 PSIP1 RELB EDN3 ACP6 PSMD6 RPIA ADORA2B UQCRC1 HBS1L CALY AMPD1 DDX11 DOK5 GYPC ITPRID2 MACIR DUT GGH CTNNA2 SRI
MYBPC1 TBX2 THOC7 NOVA1 ZG16 CCNG1 LXN PITX3 STK10 TPH1 LGI1 TLE4 CLEC11A TPM4 PRKCQ CDH17 UBE2S CDK2AP1 HMMR PRMT1 TFF3 DSC1 PPA2 PNMA2 CHGA
ADAMTS5 PLIN3 GPA33 TRAF3IP2 FBXO5 PMP2 F12 FAM216A ODAM ATP8A1 MUC16 PRKACB MYT1L ILF2 DKK1 ELANE CCDC85B CD48 ART3 NSL1 LRRC19 CNIH1 AK4 FEZ1 DIRAS2
DKK3 CACNB2 EIF2D LORICRIN AKR1B10 PTHLH PRKCA CSTA HPGD GPHN MS4A12 DLK1 SPOCK2 RNASEH2B DMBT1 SOSTDC1 LGALS4 BMP7 BCL11A PLA2G4C KLK5 ZIC1 APOD TMEM231 IARS2

Decreased expression (249):
HSPA1A, TACSTD2, NEAT1, GPX3, SERPING1, KRT18, BST2, AMOTL2, MAFB, CYP4B1, ADIRF, SERPINA1, MX1, GPRC5A, EZR, TMBIM1, CDKN1A, GDF15, ALDH2, ARG2, FBLN1, MET, SPRR3, BLTP2, PSAP,
CAV2, GBP2, BLNK, AKR1C2, NFKBIE, IL7R, CLU, TFPI2, FRS2, CXCL9, RIN2, COBLL1, FN1, RARRES2, MAP4K4, MIR22HG, CFB, VAMP8, HSPB8, DNAJA3, ZNF185, PLXNB2, VNN1, IGFBP5, PPL,
G0S2, PPP1R3C, SERPINB9, CSGALNACT1, CTSB, JUP, AKR1C1, RND3, PLAAT4, POLR2D, TNS3, APOL1, LRRFIP1, TBX3, FADS3, WARS1, PXDC1, NUDT4, SLC30A1, TGM2, DEPP1, STC2, SIRT3, TNS1, AHNAK,
SLC7A8, ATF3, IFI44L, GULP1, TBC1D9, IL1RN, F13A1, CP, DSE, TNFRSF10B, TFPI, S100A2, XPO7, KRT15, TNFSF10, CAST, DDR2, AHR, TYMP, STC1, PLEKHA5, GABARAPL1, HIC2, MAGEA3, MGP,
CD55, FGA, CNTN1, DUSP5, S100A11, GADD45A, SLIT2, RBM47, CTSL, FOSB, CRNN, BTG1, CAPG, PIM1, CXCL10, CLDN1, FAM13A, TMEM176B, PFKFB3, S100A4, GLUL, ST6GAL1, FGG, TMT1A, PLAAT3,
NPY1R, SIK1, SAT1, SLC7A7, LIMCH1, CYBB, ZMIZ1, MAOB, EIF5B, THBS4, GTPBP2, CES1, TRIM22, KIF2C, EFEMP1, IL6ST, RBPMS, NDRG1, IGF2BP3, GCLC, CD163, BMP2, CCN2, PICALM, IFI44,
CTSZ, DENND2D, ZCCHC2, MN1, RNF167, CXCL13, ZNF395, EDNRA, LAMB3, PMAIP1, SPINT1, SFRP1, MCL1, SPRR2B, CDV3, EFNA1, CNPPD1, IGSF3, CDH1, SH3TC1, SGK1, ECHDC3, ZNF532, SERPINB1, IDO1,
NKX3-1, TNFRSF21, IRS1, ADGRG1, BHMT2, GZMA, COL6A1, BGN, CDCA4, CHP1, UPP1, RHBDF1, OAS1, GSTP1, CYRIA, AQP1, UCP2, ELN, ST3GAL1, OS9, MKNK2, WWTR1, LEPROT, GLIPR1, MACO1,
BIRC3, ALDH1A1, HERC6, COL5A2, VTCN1, CSRP2, AFF1, PMEPA1, SYNPO, CCNA2, LRRC17, DDIT3, MX2, FGD6, ISG20, PGD, NMRK1, NR2F2, ALB, SMAD3, LBH, SLC2A1, A2M, CITED2, CFH,
SMARCA1, AKAP9, C2CD2, IGF1R, IFI30, GZMB, LY6E, RAPGEF2, SCPEP1, BTG2, FGL2, TXNIP, UBE2L6, CFI, GSN, SLC27A3, MKRN1, ABCC1, CAVIN2, BBX, KYNU, EPHA2, PRDX1, ANXA2P2

Gene set: LIPC
lipase, hepatic. LIPC encodes hepatic triglyceride lipase, which is expressed in liver. LIPC has the dual functions of triglyceride hydrolase and ligand/bridging factor for receptor-mediated lipoprotein uptake. [provided by RefSeq, Jul 2008] (NCBI Entrez Gene Database, 3990)
Link: https://ncbi.nlm.nih.gov/gene/3990
